Set: Pantoprazole-1100 mg/kg in Water-Rat-Liver-3d
Species: Rattus norvegicus
Database: Enrichr library DrugMatrix
Set type: genes differentially expressed in rat or human cells and tissues after a compound
Resource: https://ntp.niehs.nih.gov/drugmatrix/

Up-regulated or higher (325):
Rbis Klf9 Rnf130 Cox5a Lactb2 Fabp2 Ola1 Usp14 Decr1 Kcna2 Emc3 Fbxw5 Eif4e Cyp7a1 Aldh6a1 Chdh Cyp2c6 Bcap31 Serpina10 Pecr Zwint Use1 C9 Fmo5 Il6r
Upb1 Rbm3 Crot Gsta2 Adh4 Rpsa Maob Gpx2 Rps10 Acy1 Prdx1 Atp5mc2 Tm9sf2 Psat1 Psmc5 Cct2 Sub1 Hibadh Hmgcr Secisbp2l Psmb4 Acadm Ppp1r3c Mfsd2a Aox1
Cops2 Psmd6 Zfp354a Gk Ppp1cb Zfp638 Cyp1a1 Lgals8 Timm10b Tmed9 Acta2 Arl6ip5 Nipsnap3a Atp1b1 Auh Zc3h15-ps3 Psma2 Abcc3 Tbce Ctsl Hadhb Atp5mc1 Txn1 Zfp189 Gclm
As3mt Fads1 Psmc2 Acsm2 Gstt3 Ugdh Pmpca Cfl1 Ehhadh Reep6 Acads Cltc Rexo2 Nme2 Atp5f1a Acaa1b Pxmp4 Gclc Ptpn21 Mrps31 Itpa Ntmt1 Irf2bpl Hspe1 Icam1
Ran Mif Mapk6 Hnrnpm Tsku Sorbs1 Timcc Cmbl Pdia3 Alas1 Clk4 Rps6 Eci3 Ndufs2 G6pc1 Sod1 Rpl32 Rab5if Tat Chpt1 Pcca Selenof Pitrm1 Rbbp7 Cyp1a2
Os9 Acaa2 Cbs Psma6 Psme1 Rps5 Ppp4r3a Adhfe1 Hmgb1 Psmd2 Cldn3 Uqcrc2 Tmem223 Mtss1 Nedd8 Cyb5a Irak1 Psmb3 Tmem150a Tgoln2 Pgk1 LOC302085 Sdcbp Crat Pgam1
C1qbp Dlat Selenbp1 Rnase4 Pef1 Retsat Ptgr1 Acox1 Rps7-ps20 Ltap1 Ces1c Mat1a Rps8 Copb2 RGD1564906 Usp5 Pgrmc1 Glyatl2 Sult1a1 Ifrd1 Tmem205 Slc22a1 Rpl12 Swi5 Rnaset2
Dpys Ephx2 Rps3a Gstt1 Me1 Nifk Pabir1 Ftcd Ddc Katnbl1 Ptcd3 Ppfibp1 Gsr Mrpl17 Fahd2a Clpx Dnajc3 Rbm8a Eef2 Dstn Vdac2 Ybx1 Cope Mcrip2 Rpl35a
Cd14 Herpud1 Cept1 Hsd17b10 Clta Pnpla2 UGT1A6 Prelid1 Enc1 Osbpl9 Btf3 Mrps23 Akr1a1 Klf15 Emc10 Immt Psmb7 Afg3l2 Gstp1 Hadh Suclg1 Timm10 Sod2 Acsl4 Glul
Bkgd Nudt7 Cops4 Pnpt1 Rab21 Tfrc Akr1d1 Uqcrh Glrx3 Hsd17b2 Csad Tuba1b Pgcka1 Rack1 Pcbp1 Mrps30 Tpsb2 Apcs Npm1 Slc25a3 Nudt4 Glod5 Psma4 Akr1c14 Psme4
Rheb Adh1c Snrpel1 Eif5 Ankrd13c Hspb8 Serpina3c Acat1 Fam120a Acadl Wdr13 Paics Plin3 Fyttd1 Pacc1 Prps1 Ppcs Exosc4 Cpt2 Creg1 Plpp3 Tfam Rnf139 Pbld1 Polg2
Psma5 Tmem14c Slc3a2 Ugp2 Gdf15 Gc Lypla1 Ndufs6 Nqo1 Tcp1 Hnrnpk G3bp2 Vdac3 Yars1 Akr7a3 Ephx1 CES5 Cox18 Etfb Mrps35 Cox7b Rida Stradb Mrps7 Abcb6
Nit1 Ubl3 Apoo Pdcd6ip Retreg1 Vmp1 Mdh2 Rps19 Urod Gstm1 Gsta3 Pfdn5 Cnot10 Ahcy Trappc6a Cdkn1a Cavin3 Cyp3a23-3a1 Cdv3l1 Eif2s2 Ndufv2 Gck Rps17 Atp5f1c Hypk

Down-regulated or lower (275):
Abca8a, Abcb11, Abcc6, Abhd14b, Acadvl, Acly, Acsl1, Adi1, Aif1, Alad, Alas2, Alb, Alcam, Amacr, Ammecr1l, Anapc11, Ang, Apoa1, Apoa2, Apoa5, Apoc1, Apoe, Arf5, Arhgef19, Asgr2,
Aspg, Atp5mc3, Atp5po, Azgp1, Baat, Bri3, Bsg, C13h1orf115, C18h18orf32, C1qa, C1qc, C3, C4bpa, C4bpb, Ca3, Ccdc126, Ccl6, Cd1d1, Cd302, Cd74, Cdh1, Cdo1, Cela1, Cfi, Cideb,
Clp1, Clu, Col18a1, Cops9, Coq10a, Cp, Cpb2, Cpn1, Creld2, Crem, Crym, Csrp1, Ctdsp1, Cxcl12, Cxxc5, Cycs, Cyp2a2, Cyp2c11, Cyp2c22, Cyp2e1, Cyp3a18, Cyp4f6, Cyp51, Dab2ip, Dcxr,
Dexi, Dio1, Dlc1, Dnase1l3, Dpyd, Dram2, Eef1b2, Eif5b-ps1, Esd, Ethe1, F10, F5, Fabp1, Fabp7, Fasn, Fbp1, Fbxo9, Fcgrt, Fcna, Fetub, Fgb, Fmo1, Fth1, G0s2, Gamt,
Gdi2, Gldc, Gne, Gnmt, Grhpr, Grpel1, Gucy1b2, Haao, Hacl1, Hal, Hao2, Helz2, Hmga2, Hp, Hrg, Hsbp1, HSD3B, Hspa5, Hspa8, Id3, Igfbp3, Inmt, Insig2, Isca2, Itih3,
Itih4, Ivd, Kdelr1, Khk, Pnp, Kynu, Lamp1, Lamp2, Lamtor2, Lcat, Ldha, Ldhal1, Lias, Lrp1, Maf1, Manf, Map2k5, Marchf6, Mcee, Mgat4b, Mgst1, Micos10, Mpc1, Mrpl42, Mrps24,
Mst1, Mtarc1, Mtarc2, Mtch2, Ndufa5, Ndufb10, Ndufb11, Ndufb8, Nfe2l2, Nherf1, Nme3, Nnt, Npc2, Nr3c1, Nrep, Nsdhl, Oaf, Orm1, Osgin1, Ostf1, Otc, Pah, Pccb, Pck1, Pdia4,
Pdia5, Pemt, Phlda3, Pigr, Pkig, Pklr, Plac8, Plbd2, Plg, Pmvk, Pnrc1, Pnrc2, Polr2i, Pon1, Prdx4, Prkd3, Proc, Prodh1, Prodh2, Prph, Psmg1, Pts, Pttg1ip, Pxmp2, R3hdm2,
Rab38, Rarres2, Rbp1, Rdh11, Reln, RGD1565157, RGD1565889, Rpl23, Rpl39, Rps11, Rps15, Rps20, RT1-Da, Sar1b, Sc5d, Scp2, Sdc2, Sdf2l1, Sdhb, Sec11a, Sec22b, Selenop, Serp1, Serpina11, Serpina3m,
Serpina3n, Serpind1, Serping1, Sert1, Sigmar1, Slc10a1, Slc19a2, Slc22a7, Slc25a30, Slc37a4, Slc66a2, Slco2b1, Slpi, Smad5, Smim14, Snw1, Sparc, Spcs3, Spp2, Srd5a1, Ssna1, Stac3, Stat2, Stt3b, SULT1C1,
Sult1e1, Sult2a1, Tbca, Tm4sf4, Tmbim6, Tmed10, Tmem176a, Tmem256, Tmem50a, Tnfrsf9, Tpt1, Tram1, Tsc22d1, Tst, Txnip, Tyrobp, Ubl4a, Urah, Uxt, Vkorc1, Vps29, Vtn, Wfdc2, Ypel3, Zfp36l1
